# CPC012 MCF7 24H-s1364-10.0

Organism: Homo sapiens
Source: Enrichr library LINCS L1000 Chem Pert
Set type: genes differentially expressed after treatment with a drug or compound
Resource: https://clue.io/

Up-regulated or higher (76):
ABI2, ACAA2, ADAM17, ADRA1A, AGER, ANGEL2, APOA1, ARHGEF10, ATRAID, BAHCC1, BAZ2A, BCR, BDH2, BIRC3, BTD, C1orf56, CAPN10, CASP1, CEP192, CEP290, CEP76, COPZ1, CYP2A7P1, CYP51A1, DDX31,
DLEC1, DMWD, ECEL1, EIF4E, FAM234B, GPC1, HMOX1, HOXB8, HSPG2, IFNGR1, IGF2R, IL16, KNL1, LAG3, LAMB4, LDLRAP1, LMO4, LOC145678, MAP2K2, MBNL1, MEAK7, MEIS3P1, MIS18A, MLNR, MTMR7,
MTMR8, NBR1, NCR3, NEMP1, NEU2, NPR2, NPTN, NRG1, NRXN2, NTS, NUCB1, OGFOD1, OPRM1, OR7C1, OTOF, OXCT1, P2RY2, PPP2R5D, PSMB5, RREB1, SLC26A1, SNTB2, SPDL1, TMT1A, TPI1,
XK

Down-regulated or lower (81):
- ACTB (actin beta)
- ADRB2 (adrenoceptor beta 2)
- AGBL2 (AGBL carboxypeptidase 2)
- ALDOC (aldolase, fructose-bisphosphate C)
- AMZ2 (archaelysin family metallopeptidase 2)
- ANKRD36BP2 (ankyrin repeat domain 36B pseudogene 2)
- APC2 (APC regulator of Wnt signaling pathway 2)
- APOL5 (apolipoprotein L5)
- ARRB2 (arrestin beta 2)
- ASMT (acetylserotonin O-methyltransferase)
- ATP2A3 (ATPase sarcoplasmic/endoplasmic reticulum Ca2+ transporting 3)
- ATXN7L1 (ataxin 7 like 1)
- BABAM2 (BRISC and BRCA1 A complex member 2)
- BCAR3 (BCAR3 adaptor protein, NSP family member)
- BHMT2 (betaine--homocysteine S-methyltransferase 2)
- BNC2 (basonuclin zinc finger protein 2)
- CACYBP (calcyclin binding protein)
- CALCRL (calcitonin receptor like receptor)
- CALM1 (calmodulin 1)
- CASP10 (caspase 10)
- CBLL1 (Cbl proto-oncogene like 1)
- CCL5 (C-C motif chemokine ligand 5)
- CD3G (CD3 gamma subunit of T-cell receptor complex)
- CD8B (CD8 subunit beta)
- CDKN1A (cyclin dependent kinase inhibitor 1A)
- CDKN2A (cyclin dependent kinase inhibitor 2A)
- CDS2 (CDP-diacylglycerol synthase 2)
- CES3 (carboxylesterase 3)
- CHCHD7 (coiled-coil-helix-coiled-coil-helix domain containing 7)
- CHD3 (chromodomain helicase DNA binding protein 3)
- CHIC2 (cysteine rich hydrophobic domain 2)
- CNOT4 (CCR4-NOT transcription complex subunit 4)
- CNTN2 (contactin 2)
- CRB1 (crumbs cell polarity complex component 1)
- CYP1A1 (cytochrome P450 family 1 subfamily A member 1)
- DBT (dihydrolipoamide branched chain transacylase E2)
- DECR1 (2,4-dienoyl-CoA reductase 1)
- DHX9 (DExH-box helicase 9)
- DIAPH1 (diaphanous related formin 1)
- DOCK5 (dedicator of cytokinesis 5)
- DPP4 (dipeptidyl peptidase 4)
- DUSP3 (dual specificity phosphatase 3)
- EGFR (epidermal growth factor receptor)
- EPRS1 (glutamyl-prolyl-tRNA synthetase 1)
- ETAA1 (ETAA1 activator of ATR kinase)
- EXOC7 (exocyst complex component 7)
- EXOSC1 (exosome component 1)
- FASTKD2 (FASTK mitochondrial RNA regulator 2)
- FAXDC2 (fatty acid hydroxylase domain containing 2)
- FBRS (fibrosin)
- FBXO38 (F-box protein 38)
- GAR1 (GAR1 ribonucleoprotein)
- GNG5 (G protein subunit gamma 5)
- H3-3B (H3.3 histone B)
- HAGH (hydroxyacylglutathione hydrolase)
- HARS1 (histidyl-tRNA synthetase 1)
- JMJD6 (jumonji domain containing 6, arginine demethylase and lysine hydroxylase)
- KAT6A (lysine acetyltransferase 6A)
- LBR (lamin B receptor)
- LSR (lipolysis stimulated lipoprotein receptor)
- MNAT1 (MNAT1 component of CDK activating kinase)
- MTCL1 (microtubule crosslinking factor 1)
- MYL9 (myosin light chain 9)
- NNT (nicotinamide nucleotide transhydrogenase)
- PGGHG (protein-glucosylgalactosylhydroxylysine glucosidase)
- PGRMC1 (progesterone receptor membrane component 1)
- PIP4K2B (phosphatidylinositol-5-phosphate 4-kinase type 2 beta)
- RBM15B (RNA binding motif protein 15B)
- RHOV (ras homolog family member V)
- SQOR (sulfide quinone oxidoreductase)
- STAT5B (signal transducer and activator of transcription 5B)
- SYPL1 (synaptophysin like 1)
- TBP (TATA-box binding protein)
- TIMELESS (timeless circadian regulator)
- TM9SF3 (transmembrane 9 superfamily member 3)
- TMEM230 (transmembrane protein 230)
- TNIP1 (TNFAIP3 interacting protein 1)
- TOPBP1 (DNA topoisomerase II binding protein 1)
- TPD52L2 (TPD52 like 2)
- ZNF586 (zinc finger protein 586)
- ZNF862 (zinc finger protein 862)
